# CPC014 MCF7 24H-BRD-A80574334-10.0

Organism: Homo sapiens
Source: Enrichr library LINCS L1000 Chem Pert
Set type: genes differentially expressed after treatment with a drug or compound
Resource: https://clue.io/

Up-regulated or higher (83):
- AASS (aminoadipate-semialdehyde synthase)
- ABCB6 (ATP binding cassette subfamily B member 6 (LAN blood group))
- ABCC8 (ATP binding cassette subfamily C member 8)
- ACAA2 (acetyl-CoA acyltransferase 2)
- ARID4B (AT-rich interaction domain 4B)
- ARSD (arylsulfatase D)
- CAPRIN1 (cell cycle associated protein 1)
- CCKBR (cholecystokinin B receptor)
- CEP68 (centrosomal protein 68)
- CLU (clusterin)
- COL4A3 (collagen type IV alpha 3 chain)
- COPS7B (COP9 signalosome subunit 7B)
- CXCR5 (C-X-C motif chemokine receptor 5)
- DKFZP434A062 (uncharacterized LOC26102)
- DPF2 (double PHD fingers 2)
- ENSA (endosulfine alpha)
- GABPB1 (GA binding protein transcription factor subunit beta 1)
- GJD2 (gap junction protein delta 2)
- H2BC8 (H2B clustered histone 8)
- HACL2 (2-hydroxyacyl-CoA lyase 2)
- HBB (hemoglobin subunit beta)
- HNRNPA3 (heterogeneous nuclear ribonucleoprotein A3)
- HUNK (hormonally up-regulated Neu-associated kinase)
- HUS1 (HUS1 checkpoint clamp component)
- IBTK (inhibitor of Bruton tyrosine kinase)
- IDH3B (isocitrate dehydrogenase (NAD(+)) 3 non-catalytic subunit beta)
- IDH3G (isocitrate dehydrogenase (NAD(+)) 3 non-catalytic subunit gamma)
- IFNA14 (interferon alpha 14)
- IGF1R (insulin like growth factor 1 receptor)
- IL16 (interleukin 16)
- IL22RA1 (interleukin 22 receptor subunit alpha 1)
- INF2 (inverted formin 2)
- JMJD7 (jumonji domain containing 7)
- KCND3 (potassium voltage-gated channel subfamily D member 3)
- KDM4A (lysine demethylase 4A)
- KIRREL1 (kirre like nephrin family adhesion molecule 1)
- KLHL26 (kelch like family member 26)
- LAMP2 (lysosome associated membrane protein 2)
- LDLRAP1 (low density lipoprotein receptor adaptor protein 1)
- MAP2K2 (mitogen-activated protein kinase kinase 2)
- MBNL1 (muscleblind like splicing regulator 1)
- MEIS3P1 (Meis homeobox 3 pseudogene 1)
- MIA2 (MIA SH3 domain ER export factor 2)
- MT1G (metallothionein 1G)
- MTMR7 (myotubularin related protein 7)
- MVB12B (multivesicular body subunit 12B)
- MYO1F (myosin IF)
- NBR1 (NBR1 autophagy cargo receptor)
- NCK1 (NCK adaptor protein 1)
- NCR3 (natural cytotoxicity triggering receptor 3)
- NEU2 (neuraminidase 2)
- NPAS2 (neuronal PAS domain protein 2)
- NPHS1 (NPHS1 adhesion molecule, nephrin)
- NPHS2 (NPHS2 stomatin family member, podocin)
- NRIP3 (nuclear receptor interacting protein 3)
- OLFML2B (olfactomedin like 2B)
- ORC1 (origin recognition complex subunit 1)
- PGAM1 (phosphoglycerate mutase 1)
- PLPBP (pyridoxal phosphate binding protein)
- PPFIBP2 (PPFIB scaffold protein 2)
- PPP2R5B (protein phosphatase 2 regulatory subunit B'beta)
- PRAMEF11 (PRAME family member 11)
- PRPF18 (pre-mRNA processing factor 18)
- PRR14 (proline rich 14)
- PTPN21 (protein tyrosine phosphatase non-receptor type 21)
- RPA2 (replication protein A2)
- RTN3 (reticulon 3)
- STUM (stum, mechanosensory transduction mediator homolog)
- SYNRG (synergin gamma)
- TAPBPL (TAP binding protein like)
- TBC1D1 (TBC1 domain family member 1)
- TCF20 (transcription factor 20)
- TDRD3 (tudor domain containing 3)
- TEAD3 (TEA domain transcription factor 3)
- TM6SF1 (transmembrane 6 superfamily member 1)
- TNFAIP8 (TNF alpha induced protein 8)
- TNFRSF11B (TNF receptor superfamily member 11b)
- USP7 (ubiquitin specific peptidase 7)
- ZBTB24 (zinc finger and BTB domain containing 24)
- ZWILCH (zwilch kinetochore protein)
- ZWINT (ZW10 interacting kinetochore protein)
- ZXDB (zinc finger X-linked duplicated B)
- ZXDC (ZXD family zinc finger C)

Down-regulated or lower (68):
PLEKHJ1 ATP2C1 CENPM ARRB2 ARHGAP35 ZZEF1 SPAG7 ZSCAN12 KNOP1 ATF7IP ATXN7L1 NALF2 ATRX SLC25A16 HNRNPH2 EVA1B ZNF93 B3GALT1 DCP1A DCAF6 DHRS2 DNAJC4 ELK4 ABCD1 FEZ2
CCDC33 POLR1HASP ABCF3 HPRT1 CEP135 CCDC40 CCL5 PMM2 OXA1L TIMELESS EHMT1 CFLAR DDX19A BCLAF1 MISP ESS2 ARG2 ZPBP CDK2 LINC00588 DSP CCDC92 DNPH1 ZNF862 ZSCAN16
ICA1 ASIC2 ASCL3 AKR1C1 RAB3A ARPP19 ANKRD36BP2 STK25 DPY19L2P2 BTC ITFG1 ZYX AKAP8 ST3GAL5 EIF5B ARHGAP15 HLTF CASKIN2
